Gene set: Acyclovir-980 mg/kg in Saline-Rat-Bone marrow-5d
Species: Rattus norvegicus
Database: Enrichr library DrugMatrix
Set type: genes differentially expressed in rat or human cells and tissues after a compound
Resource: https://ntp.niehs.nih.gov/drugmatrix/

Up-regulated or higher (288):
Fth1, Kmt5c, Hnrnpk, Cdk1, Mtarc2, Rbm10, Ctss, Ceacam1, Snx5, Itpa, Cdkn2c, Haus4, Atp6v1a, Fech, Rassf5, Pgam1, Wbp2, Stt3b, Nedd8, Rere, Hipk1, Cd47, Zfc3h1, Xpo7, Rab5if,
Diaph1, Bst1, Spcs3, Mki67, Vdac2, Myh9, Anp32e, Gclm, Nup210, Cfl1, Uba2, Atp5pb, Pgk1, Kansl2, RGD1561181, Tmcc2, Wipf1, Tk1, Atp5mc3, Thada, Anxa1, Ifngr1, Cd36, Tmed9, Cib1,
Anapc5, Nfe2, Aif1, Atosb, Mdh2, Polr2g, Maf1, Ccni, Uhrf2, Map4k2, H2ax, Zfp36, Hprt1, Rps10, Ube2j2, Dnpep, Pttg1ip, Cnpy3, Ube2b, Rbm17, RT1-Da, Ap1s2, Kdelr2, Sf3b2, Hck,
Slc7a9, Rhog, Tcp1, RGD1564906, Rab8b, Timm23, Cert1, Stard7, Git2, Rpl12, Cd63, Bpgm, Urod, Myadm, Gripap1, Rhcg, Cast, Cd74, Atp6ap2, Ppp1cc, Ttyh3, Hp, LOC685548, Lyl1, HIAT1,
Tpt1, Incenp, Ube2r2, Atp6v1f, Psme1, Rack1, Mrpl17, Glcci1, Calm2, Ankrd13c, Hmgn1, Sec11a, Racgap1, Hmgb2, B3GNT1, Hnrnpm, Npm1, Pkib, Tspan3, Pan3, Dock8, C1qbp, Tyrobp, Ccl6, Cebpd,
Alad, Zfand6, Ppp3ca, Rbm39, Skap2, Prdx2, Emb, Septin1, Stmn1, Clns1a, Ankrd10, Mrfap1, Psma6, Stradb, Dnajc9, Rtl8a, Ndufa5, Srgn, Grk2, Tuba1b, Dstn, Dennd5a, Ucp2, Slc40a1, Ubl3,
Pcbp1, Cr1l, Pik3cd, Calm3, Mgst1, Arf4, Rraga, Rheb, Cdc42, Smim14, Cdr2, Ralb, C5ar1, Ppp1cb, Ldhal1, Btbd1, Txn1, Mknk1, Trir, Tomm22, Carhsp1, Rnf130, Itgb2, Rab24, Ptpn6,
Cd48, Arhgap11a, Ca2, Macroh2a1, Triobp, Tagln2, Serbp1, Ap2m1, Gstp1, Rpia, Sft2d1, Lsp1, Tsc22d4, Sod1, Rnf10, Clk3, Zfp36l2, Psmc5, Tram1, Ndel1, Clp1, Sub1, Arhgdib, Larp4b, Rgs19,
Msl1, Msl2, Nek7, Unc93b1, Phb2, Rmi1, Tnfsf13, Casp2, Fundc1, Ybx3, Rsad2, Bri3, Ypel3, Cbfb, Ckap5, Cox7a2l, Pnrc2, Sdcbp, Chst12, Tubb4b, Cnppd1, Psmc1, Cdc50a, Txnip, Cxxc5,
Lrg1, Mkrn1, Ppp2r1b, Smap2, Tubb5, Ranbp9, Mpst, Ddx54, Alas2, Lilrb4, Kat2b, Zfx, Rpl23, Afg3l2, Kmt5a, Gmfg, Lmo4, Tardbp, Hspe1, Snx3, Rpl10, Nme2, Ctsf, Mier1, Arhgap45,
C1qa, Mmp9, Srsf11, Dynll1, Lypla2, Bzw1, Ndufb11, Zfp418, Ldha, Rps19, Adgre5, Cggbp1, LOC120101643, Arl2bp, Bcap31, RGD1563521, Alox5ap, Cpne3, Mpnd, Cd37, Lsm14a, Hmgn3, Lcn2, Kel, Snrpel1,
Hip1r, Wdr45, Marchf6, Rps8, Pnrc1, Bnip3l, Gpsm3, Tmem50a, Sf3b3, Il16, Marcks, Cul3, Notch2

Down-regulated or lower (312):
Aanat, Abhd14b, Abhd8, Abtb2, Acta2, Acyp1, Adam10, Adora1, Adora3, Adra1b, Adra1d, Adra2b, Akap4, Alox15, Alpk3, Amfr, Ampd2, Anapc15, Anapc2, Apoa2, Apobec1, Araf, ARD1, Arf5, Arhgap8,
Arid2, Arl4a, Asic3, Asns, Tat, Atp1a3, Atp5f1c, Atp5mc1, Baat, Bach1, Banf1, Bsg, Btf3, Cabp7, Capn15, Capn9, Ccne1, Ccng1, Ccr5, Cd320, Cdkn3, Chrna1, Chst10, Cish, Clybl,
Cndp1, Col10a1, Col1a1, Col5a3, Col9a2, Comp, Coro1b, Cotl1, Cox7b, Creg1, Crmp1, Cxcl12, Cxhxorf38, Cyb5a, Cyp1a1, Cyp1b1, Cyp2c22, Dapk1, Dazap1, Ddx1, Ddx39a, Deaf1, Dek, Dhrs1, Dkc1,
Dohh, Dpf1, Dus1l, Dusp14, Dusp2, Dut, Echdc2, Eef1b2, Eef1g, Efnb3, Eif3g, Eif4a1, Emc6, Ewsr1, Exoc3l4, Exosc2, F5, Faap24, Fam120a, Fam89b, Fermt3, Fgl2, Fhl2, Folr1, Foxa3,
Foxm1, Gatad2b, Gda, Gfra3, Ghdc, Gldc, Glod5, Gna15, Gorasp1, Gpha2, Grik5, Grm7, Gsta2, Gtf3c1, Gypc, H2az2, Haao, Hal, Hipk3, Hmbs, Hmga2, Hpn, Hrk, Hspa5, Hspa8,
Ibsp, Id3, Igfbp5, Il2rb, Inhbe, Iqgap3, Isca1, Isca2, Isg20l1, Isyna1, Jkamp, Jun, Katnbl1, Kcna2, Khk, Kmt2b, Lage3, Laptm5, Leng9, Lgals3bp, Limd2, LOC100912041, LOC366772, Lrba, Ltb4r,
Ly6g6c, Lyz2, Mag, Map2k5, Map4k3, Mbd3, Mcpt1, Mecp2, Med1, Mgat1, Mgat3, Micu2, Mif, Mmgt2, Mov10, Mrps11, Mrps5, Muc17, Musk, Myo9a, Nap1l1, Ncaph2, Ncoa3, Neu2, Nipsnap1,
Nlgn2, Nop10, Nptxr, Nr0b1, Nrbp1, Numb, Nxt1, Odc1, Or7a38e, Orm1, Otud3, P2rx2, P2rx7, Pabir1, Padi3, Pcmtd2, Pcsk7, Pcyt1a, Pecr, Pfkl, Pip5k1c, Pkd2, Pklr, Plat, Pld2,
Polr2c, Polr2i, Pom121, Popdc2, Ppm1f, Ppp1ca, Ppp4r3a, Prelid1, Prf1, Prg2, Prph, Prpsap2, Psma4, Psmb3, Psmc2, Psmc4, Psmd13, Psmd2, Psmd3, Pth2r, Ptpn7, Ptprn2, Pts, Puf60, Pycard,
Rabl6, Rai14, Ran, Rapsn, Rdh5, Rexo2, Rgr, Rhoc, Rnaset2, Rpl10a, Rpl29, Rpl32, Rpl35a, Rpl39, Rpl6, Rps15, Rps17, Rrp7a, RT1-DMb, S100b, Samm50, Sap18, Sars1, Scn4a, Sdhb,
Selenop, Septin2, Septin5, Serpina3m, Serpini2, Sert1, Sertad2, Setd1a, Shmt2, Slc14a1, Slc14a2, Slc25a33, Slc4a1, Slc6a11, Slc6a18, Slc6a8, Slc7a7, Slk, Slpi, Smad5, Smco4, Sms, Sparc, Spc24, Spon2,
Src, Srd5a3, Srrm2, Srsf3, Srsf5, Stx1b, Suox, Tacr1, Taldo1, Tgfbr1, Thpol1, Tmem158, Tmem41a, Tmem86a, Tmpo, Tnf, Tnfsf12, Tnpo3, Tp53, Tpcn1, Tprg1l, Tpsb2, Trak2, Ubl4a, Ubqln4,
Uqcrh, Usp2, Usp7, Vamp2, Vcam1, Vipr1, Vom2r40, Vps51, Ybx1, Ywhag, Zfp787, Zranb3
